Organism: Homo sapiens
Source: Enrichr library Proteomics Drug Atlas 2023
Set type: proteins whose abundance changes after treatment with a compound
Resource: https://www.nature.com/articles/s41587-022-01539-0

Up-regulated or higher (148):
ABHD2 ABHD3 ABHD4 ADM AEN AKIRIN2 AKR1C2 AMOTL2 ATF3 ATG101 AZIN1 BAG3 BAHCC1 BHLHE40 BLZF1 BRF2 BTG3 CCN1 CCND1 CCND3 CDC6 CDKN1A CDT1 CHAC1 CHRNA5
CLK1 CLU CPA4 CREB3L2 CYP4F11 DAPK2 DAPK3 DDIT4 DEDD2 DNAJB9 DUSP5 DUSP6 E2F7 ELL2 EMC4 ENC1 ETS1 ETS2 ETV5 F10 FOSL2 GEM GUCD1 HERPUD1 HIF1A
HIPK1 HIPK3 HKDC1 HMGCR HMOX1 HPD HSPA1A HSPA6 IER2 IER5 IFFO1 IFFO2 IFRD1 IP6K2 ISL2 JOSD1 JUN KLF10 KLF5 KLHL15 KLHL21 LAMB3 LAMC2 LRRC58 MAFF
MAGEA12 MAGEA6 MARCHF7 MCL1 MDM2 MIDN MORC4 MORF4L2 MYC MYL9 N4BP2L2 NCOA4 NEK2 NFE2L1 NFE2L2 NFE2L3 NR1D1 NR4A1 ODC1 OSBPL1A OSER1 OSGIN1 PCGF1 PHLDA3 PIM1
PIM3 PLK2 PPP1R15A PPRC1 PTOV1 PTPDC1 RASSF1 RBM18 RFWD3 RND3 RNF187 SERPINE1 SESN2 SIVA1 SNAI1 SNAPC1 SPOP SPOPL SPRTN SPRYD3 SREBF1 STC2 STK17A SYTL3 TAF1D
TBX3 TENT5A THAP1 TMBIM6 TNFAIP1 TNFRSF10B TNFRSF10D TNKS TOB1 TP53 TRIB1 TRIB3 TRIM35 TUFT1 UPP1 USPL1 XBP1 ZFAND2A ZFAND5 ZMAT5 ZNF263 ZNF296 ZNF451

Down-regulated or lower (145):
ABHD18, ONECUT3, H1-0, CELSR2, ACOX1, FAU, TSPAN3, VWA5B2, ISYNA1, BCAM, ANTKMT, HEBP2, SNRPF, TIMM8B, SPINT1, PTMA, ABCA13, DNAH5, IFI30, PBX3, CR2, ADAT2, MARCKS, COA5, OXA1L,
NEU1, GPC1, DLG1, MIMS2, PCMTD1, ZNRF1, ZNF185, AOC1, TUSC2, MAN1A1, LRRC20, HMGN1, COX16, TNFRSF6B, PLCD1, GEMIN6, SDC4, HMGN2, FXN, ZNF175, MDK, SDHAF3, MAN1B1, HMGN4, PTK7,
ATXN7L3B, NCBP2AS2, SF1, ONECUT2, MT2A, GLG1, RWDD1, DENND2D, THAP3, SIRT3, CHST14, RTL8C, TMEM115, GALNT11, NLRC3, ABHD14B, CLNS1A, MT1E, PROCR, DNAJC15, MT1X, SLC25A28, SERPINC1, MIEN1, FAM162A,
SEMA4D, MSRB2, AKAP11, DSC2, RAB37, LRP5, DDR1, ELOVL1, ASIC1, ERVMER34-1, SLC25A33, SDC1, FGD1, CACHD1, ADAM22, AGRN, POFUT2, RPL37, CHST12, FDX1, H1-2, TEX264, GPC4, HNRNPU, MRPL34,
CD63, SORT1, NPM3, DDTL, PLD3, ADGRL1, ANP32A, SLC25A30, HNRNPA1, FAM3C, SDHAF4, SORL1, FBXL2, PDSS1, CDC42EP1, ALKBH7, PCBD2, SMIM12, NKAP, ARG2, LGALS3BP, RCN2, DGCR2, QSOX2, CRIP1,
NUTF2, DGKQ, TMEM165, RTN4R, HMGN3, TMEM231, GAS6, TCOF1, ICAM5, CTSB, DERPC, PSMG4, DDT, PNKD, KCTD12, MTERF3, ARL2BP, ZNF22, MT1F, ZNF428

Gene set: Epoxomicin
